Cloxacillin (sodium)_NCI-H1792
Homo sapiens, Harmonizome dataset Tahoe Therapeutics Tahoe 100M Perturbation Atlas

Cloxacillin (sodium) perturbation in NCI-H1792 cell line (Tahoe Therapeutics)

Set type: drug perturbation
Association: gene-drug perturbation associations by differential expression of gene following drug perturbation
Measurement: gene expression by RNA-seq

Increased expression (100):
NAV2 GRB10 ITPR1 SOD2 FAM13A SMAD3 IGFBP3 ESYT2 MEF2A SDK1 NGLY1 PLOD2 KDM2A CAMK1D HIVEP2 TRIO ABTB2 HSP90B1 LOXL2 GBE1 PDE4D P4HA1 KCNMA1 RUNX1 ELL2
PIAS2 ZNF638 EFNA5 ERO1A AMPD3 JARID2 SLC5A3 AKAP12 PARP8 TTC3 RAI14 PRELID2 PDK3 NFATC2 DPYSL3 PYGL BHLHE40 AGAP1 ZNRF1 ANO6 VEGFA CA12 LRRC8C PFKP FOS
MAGI2 DOCK5 FAM107B FAM219A BACE2 SLC6A6 CDH13 DTNA ANKRD36 GALNT18 DIP2C PPP1R15A ABCA1 GOLGA4 CEP250 BNIP3 UBR5 ANKH SEPTIN9 BNIP3L FHIP1A UBA6 KANSL1 MARCHF3 ERRFI1
ADAMTS14 TANC2 EEF1A1 MTSS1 TENT5A GYS1 PTPRM FNIP1 TNS1 IGF1R TPD52 ARFGEF3 MXI1 ANKRD28 FOSB MYO1E PFKFB3 EZR MAP2K1 TENT4A COL7A1 CRYBG3 RARB SEC24A AHNAK

Decreased expression (100):
- TMSB10 (thymosin beta 10)
- GAPDH (glyceraldehyde-3-phosphate dehydrogenase)
- VIM (vimentin)
- GLCCI1 (glucocorticoid induced 1)
- FTL (ferritin light chain)
- PTPN12 (protein tyrosine phosphatase non-receptor type 12)
- TIMP1 (TIMP metallopeptidase inhibitor 1)
- CD44 (CD44 molecule (IN blood group))
- TFPI2 (tissue factor pathway inhibitor 2)
- PTMA (prothymosin alpha)
- S100A6 (S100 calcium binding protein A6)
- SERPINE1 (serpin family E member 1)
- MT2A (metallothionein 2A)
- TPT1 (tumor protein, translationally-controlled 1)
- OSMR (oncostatin M receptor)
- TFPI (tissue factor pathway inhibitor)
- ARHGAP5 (Rho GTPase activating protein 5)
- STC1 (stanniocalcin 1)
- DPYD (dihydropyrimidine dehydrogenase)
- WSB1 (WD repeat and SOCS box containing 1)
- HMGA2 (high mobility group AT-hook 2)
- SEMA3A (semaphorin 3A)
- NRP1 (neuropilin 1)
- NTN4 (netrin 4)
- SERPINE2 (serpin family E member 2)
- RPS21 (ribosomal protein S21)
- CYP1B1 (cytochrome P450 family 1 subfamily B member 1)
- HIF1A (hypoxia inducible factor 1 subunit alpha)
- TM4SF1 (transmembrane 4 L six family member 1)
- EGR1 (early growth response 1)
- RPL35A (ribosomal protein L35a)
- HMGA1 (high mobility group AT-hook 1)
- MAP4K4 (mitogen-activated protein kinase kinase kinase kinase 4)
- VCL (vinculin)
- RPLP2 (ribosomal protein lateral stalk subunit P2)
- RASSF8 (Ras association domain family member 8)
- B2M (beta-2-microglobulin)
- RPS19 (ribosomal protein S19)
- EIF1 (eukaryotic translation initiation factor 1)
- IFI6 (interferon alpha inducible protein 6)
- PRRC2C (proline rich coiled-coil 2C)
- HLA-B (major histocompatibility complex, class I, B)
- TNNC1 (troponin C1, slow skeletal and cardiac type)
- ZMYND8 (zinc finger MYND-type containing 8)
- POTEF (POTE ankyrin domain family member F)
- S100A10 (S100 calcium binding protein A10)
- STAT1 (signal transducer and activator of transcription 1)
- SPRED2 (sprouty related EVH1 domain containing 2)
- RBMS1 (RNA binding motif single stranded interacting protein 1)
- RPL34 (ribosomal protein L34)
- VRK2 (VRK serine/threonine kinase 2)
- RPS24 (ribosomal protein S24)
- MARCKS (myristoylated alanine rich protein kinase C substrate)
- RAP1B (RAP1B, member of RAS oncogene family)
- NCOA7 (nuclear receptor coactivator 7)
- LOX (lysyl oxidase)
- RPLP1 (ribosomal protein lateral stalk subunit P1)
- CD55 (CD55 molecule (Cromer blood group))
- NUMB (NUMB endocytic adaptor protein)
- PITPNC1 (phosphatidylinositol transfer protein cytoplasmic 1)
- RAB27B (RAB27B, member RAS oncogene family)
- SAMD9 (sterile alpha motif domain containing 9)
- PRSS23 (serine protease 23)
- ZFP36L1 (ZFP36 like 1 zinc finger CCCH-type)
- COXFA4L3 (cytochrome c oxidase associated subunit FA4L3)
- NF1 (neurofibromin 1)
- PNRC1 (proline rich nuclear receptor coactivator 1)
- ACTG1 (actin gamma 1)
- RPL37A (ribosomal protein L37a)
- TMEM131 (transmembrane protein 131)
- CSGALNACT1 (chondroitin sulfate N-acetylgalactosaminyltransferase 1)
- ENO2 (enolase 2)
- SIPA1L1 (signal induced proliferation associated 1 like 1)
- SP100 (SP100 nuclear body protein)
- SOX4 (SRY-box transcription factor 4)
- RPL36 (ribosomal protein L36)
- ZBTB7A (zinc finger and BTB domain containing 7A)
- IFIH1 (interferon induced with helicase C domain 1)
- ZNF804A (zinc finger protein 804A)
- SRGAP1 (SLIT-ROBO Rho GTPase activating protein 1)
- SLC38A1 (solute carrier family 38 member 1)
- CCNI (cyclin I)
- ITGB1 (integrin subunit beta 1)
- MAP1B (microtubule associated protein 1B)
- GLIS3 (GLIS family zinc finger 3)
- GCC2 (GRIP and coiled-coil domain containing 2)
- KYNU (kynureninase)
- PID1 (phosphotyrosine interaction domain containing 1)
- RPS8 (ribosomal protein S8)
- COL12A1 (collagen type XII alpha 1 chain)
- IER3 (immediate early response 3)
- GNB1 (G protein subunit beta 1)
- RICTOR (RPTOR independent companion of MTOR complex 2)
- DCBLD2 (discoidin, CUB and LCCL domain containing 2)
- IFI16 (interferon gamma inducible protein 16)
- RPL32 (ribosomal protein L32)
- SCD (stearoyl-CoA desaturase)
- THBD (thrombomodulin)
- TMSB4X (thymosin beta 4 X-linked)
- LGALS1 (galectin 1)
